Ferulic acid_MIA PaCa-2
Homo sapiens, Harmonizome dataset Tahoe Therapeutics Tahoe 100M Perturbation Atlas

Ferulic acid perturbation in MIA PaCa-2 cell line (Tahoe Therapeutics)

Set type: drug perturbation
Association: gene-drug perturbation associations by differential expression of gene following drug perturbation
Measurement: gene expression by RNA-seq

Increased expression (100):
PTMA, MKI67, CENPF, TMSB4X, HSP90B1, EEF2, EGR1, YBX1, PABPC1, PLEC, RACK1, LOXL2, ERRFI1, MYH9, LOC112694756, RPS10, RPS19, VEGFA, P4HB, NDRG1, ACTG1, HOOK2, MSN, MED15, RPL3,
RPS8, YEATS2, FOSL1, PRRC2A, SRRM2, HNRNPA1, PPP2R2A, WSB1, NONO, EEF1A1, RPL35A, ESYT2, GNPDA1, KRT18, UBR4, SF3B1, CDK19, GOLGA4, MINK1, DYNC1H1, DDIT4, DDX17, BHLHE40, TRA2B, ANLN,
CAMTA1, FLNB, ARRDC3, LENG8, FTL, PRPF8, RPL37A, UBA1, ANKRD11, GARS1, YWHAE, KIF14, CSNK1A1, ZNF292, PJA2, YWHAQ, MAP3K2, EIF1, TMED2, PRRC2B, RAD23B, LGALS3, RPL36, TCOF1, TBC1D9B,
SBNO1, SLK, ITPR3, EZR, MAD1L1, MIDEAS, FUS, PRKRIP1, HNRNPUL1, LUC7L2, BEGAIN, RREB1, CEP250, TUBB, UBAP2L, SEPTIN2, TOP2A, TRERF1, PODXL, EP300, EIF4H, IBTK, USP36, TRIO, SRSF4

Decreased expression (100):
- VIM (vimentin)
- TP63 (tumor protein p63)
- CD44 (CD44 molecule (IN blood group))
- TM4SF1 (transmembrane 4 L six family member 1)
- UBC (ubiquitin C)
- PSD3 (pleckstrin and Sec7 domain containing 3)
- IMMP2L (inner mitochondrial membrane peptidase subunit 2)
- NFAT5 (nuclear factor of activated T cells 5)
- AHNAK (AHNAK nucleoprotein)
- SEMA3A (semaphorin 3A)
- SMURF2 (SMAD specific E3 ubiquitin protein ligase 2)
- SCD (stearoyl-CoA desaturase)
- ZDHHC14 (zDHHC palmitoyltransferase 14)
- HSP90AB1 (heat shock protein 90 alpha family class B member 1)
- HSPA5 (heat shock protein family A (Hsp70) member 5)
- RPS27A (ribosomal protein S27a)
- BIRC3 (baculoviral IAP repeat containing 3)
- RIGI (RNA sensor RIG-I)
- CADM2 (cell adhesion molecule 2)
- SP100 (SP100 nuclear body protein)
- ENO1 (enolase 1)
- MT2A (metallothionein 2A)
- PARP14 (poly(ADP-ribose) polymerase family member 14)
- SEMA3C (semaphorin 3C)
- STAT1 (signal transducer and activator of transcription 1)
- BCAR3 (BCAR3 adaptor protein, NSP family member)
- DST (dystonin)
- DNER (delta/notch like EGF repeat containing)
- JUN (Jun proto-oncogene, AP-1 transcription factor subunit)
- ASAP1 (ArfGAP with SH3 domain, ankyrin repeat and PH domain 1)
- TPT1 (tumor protein, translationally-controlled 1)
- SERPINE1 (serpin family E member 1)
- EREG (epiregulin)
- ARHGAP5 (Rho GTPase activating protein 5)
- MT1X (metallothionein 1X)
- VMP1 (vacuole membrane protein 1)
- EHBP1 (EH domain binding protein 1)
- CFLAR (CASP8 and FADD like apoptosis regulator)
- DDX60L (DExD/H-box 60 like)
- NPM1 (nucleophosmin 1)
- DPYD (dihydropyrimidine dehydrogenase)
- HDAC9 (histone deacetylase 9)
- PTPN12 (protein tyrosine phosphatase non-receptor type 12)
- PLSCR1 (phospholipid scramblase 1)
- EIF2AK2 (eukaryotic translation initiation factor 2 alpha kinase 2)
- RASSF8 (Ras association domain family member 8)
- IFIH1 (interferon induced with helicase C domain 1)
- CAPRIN2 (caprin family member 2)
- ZC3HAV1 (zinc finger CCCH-type containing, antiviral 1)
- VCL (vinculin)
- ZBTB38 (zinc finger and BTB domain containing 38)
- SRGAP1 (SLIT-ROBO Rho GTPase activating protein 1)
- TFPI (tissue factor pathway inhibitor)
- CMIP (c-Maf inducing protein)
- SERPINA3 (serpin family A member 3)
- GAPDH (glyceraldehyde-3-phosphate dehydrogenase)
- APP (amyloid beta precursor protein)
- GNGT1 (G protein subunit gamma transducin 1)
- BICD1 (BICD cargo adaptor 1)
- ZSWIM6 (zinc finger SWIM-type containing 6)
- EMP1 (epithelial membrane protein 1)
- SDC4 (syndecan 4)
- EIF4A1 (eukaryotic translation initiation factor 4A1)
- CSMD3 (CUB and Sushi multiple domains 3)
- IFIT2 (interferon induced protein with tetratricopeptide repeats 2)
- IFIT3 (interferon induced protein with tetratricopeptide repeats 3)
- WARS1 (tryptophanyl-tRNA synthetase 1)
- SERPINB9 (serpin family B member 9)
- PCBP2 (poly(rC) binding protein 2)
- RPS24 (ribosomal protein S24)
- SOD2 (superoxide dismutase 2)
- TGM2 (transglutaminase 2)
- SDCCAG8 (SHH signaling and ciliogenesis regulator SDCCAG8)
- DNAH14 (dynein axonemal heavy chain 14)
- GCLM (glutamate-cysteine ligase modifier subunit)
- MT1E (metallothionein 1E)
- DLG1 (discs large MAGUK scaffold protein 1)
- USP34 (ubiquitin specific peptidase 34)
- TSC22D1 (TSC22 domain family member 1)
- MCTP1 (multiple C2 and transmembrane domain containing 1)
- NEK10 (NIMA related kinase 10)
- LDHA (lactate dehydrogenase A)
- FBXO11 (F-box protein 11)
- SPIDR (scaffold protein involved in DNA repair)
- MYCBP2 (MYC binding protein 2)
- S100A6 (S100 calcium binding protein A6)
- FMNL2 (formin like 2)
- CFAP299 (cilia and flagella associated protein 299)
- NAP1L1 (nucleosome assembly protein 1 like 1)
- COL5A2 (collagen type V alpha 2 chain)
- INTS6 (integrator complex subunit 6)
- OAS3 (2'-5'-oligoadenylate synthetase 3)
- POTEF (POTE ankyrin domain family member F)
- SPDYA (speedy/RINGO cell cycle regulator family member A)
- SLC25A36 (solute carrier family 25 member 36)
- TRIM56 (tripartite motif containing 56)
- KMT2E (lysine methyltransferase 2E (inactive))
- LRPPRC (leucine rich pentatricopeptide repeat containing)
- SCGB1D1 (secretoglobin family 1D member 1)
- EIF4G3 (eukaryotic translation initiation factor 4 gamma 3)
